Organism: Homo sapiens
Source: Enrichr library LINCS L1000 Chem Pert
Set type: genes differentially expressed after treatment with a drug or compound
Resource: https://clue.io/

Up-regulated or higher (81):
- ABL1 (ABL proto-oncogene 1, non-receptor tyrosine kinase)
- ACAA2 (acetyl-CoA acyltransferase 2)
- ADAM28 (ADAM metallopeptidase domain 28)
- ALOX5AP (arachidonate 5-lipoxygenase activating protein)
- ANXA2P1 (annexin A2 pseudogene 1)
- ANXA2P2 (annexin A2 pseudogene 2)
- APOE (apolipoprotein E)
- APRT (adenine phosphoribosyltransferase)
- ATP2A3 (ATPase sarcoplasmic/endoplasmic reticulum Ca2+ transporting 3)
- BAX (BCL2 associated X, apoptosis regulator)
- C11orf58 (chromosome 11 open reading frame 58)
- CACYBP (calcyclin binding protein)
- CASP6 (caspase 6)
- CBFA2T2 (CBFA2/RUNX1 partner transcriptional co-repressor 2)
- CBLL1 (Cbl proto-oncogene like 1)
- CDC14A (cell division cycle 14A)
- CDH3 (cadherin 3)
- CDK2 (cyclin dependent kinase 2)
- CDS2 (CDP-diacylglycerol synthase 2)
- CFAP45 (cilia and flagella associated protein 45)
- CHMP2B (charged multivesicular body protein 2B)
- CHRDL1 (chordin like 1)
- CHRND (cholinergic receptor nicotinic delta subunit)
- CIZ1 (CDKN1A interacting zinc finger protein 1)
- CLASP2 (cytoplasmic linker associated protein 2)
- CLCN7 (Cl-/H+ antiporter 7)
- CLPX (caseinolytic mitochondrial matrix peptidase chaperone subunit X)
- CLTA (clathrin light chain A)
- COL1A1 (collagen type I alpha 1 chain)
- CR2 (complement C3d receptor 2)
- CRISP1 (cysteine rich secretory protein 1)
- CRISP3 (cysteine rich secretory protein 3)
- CRK (CRK proto-oncogene, adaptor protein)
- CYP2R1 (cytochrome P450 family 2 subfamily R member 1)
- DBI (diazepam binding inhibitor, acyl-CoA binding protein)
- DBP (D-box binding PAR bZIP transcription factor)
- DLGAP1 (DLG associated protein 1)
- DLGAP4 (DLG associated protein 4)
- DNAJC9 (DnaJ heat shock protein family (Hsp40) member C9)
- DTL (denticleless E3 ubiquitin protein ligase adapter)
- EDA (ectodysplasin A)
- ELP4 (elongator acetyltransferase complex subunit 4)
- EP400 (E1A binding protein p400)
- EPRS1 (glutamyl-prolyl-tRNA synthetase 1)
- FBXO7 (F-box protein 7)
- FN1 (fibronectin 1)
- FOXD2 (forkhead box D2)
- G3BP2 (G3BP stress granule assembly factor 2)
- GAR1 (GAR1 ribonucleoprotein)
- GHR (growth hormone receptor)
- GMNN (geminin DNA replication inhibitor)
- GNB5 (G protein subunit beta 5)
- GPR12 (G protein-coupled receptor 12)
- GTF2E2 (general transcription factor IIE subunit 2)
- HLTF (helicase like transcription factor)
- HMGXB4 (HMG-box containing 4)
- HSPH1 (heat shock protein family H (Hsp110) member 1)
- HTR3A (5-hydroxytryptamine receptor 3A)
- HUS1 (HUS1 checkpoint clamp component)
- IGHM (immunoglobulin heavy constant mu)
- INTS9 (integrator complex subunit 9)
- ITGB5 (integrin subunit beta 5)
- KAZALD1 (Kazal type serine peptidase inhibitor domain 1)
- KCNK5 (potassium two pore domain channel subfamily K member 5)
- KDM4B (lysine demethylase 4B)
- LILRB3 (leukocyte immunoglobulin like receptor B3)
- MLEC (malectin)
- MSH6 (mutS homolog 6)
- NAXD (NAD(P)HX dehydratase)
- NOTCH1 (notch receptor 1)
- NPM1 (nucleophosmin 1)
- PDK3 (pyruvate dehydrogenase kinase 3)
- PMAIP1 (phorbol-12-myristate-13-acetate-induced protein 1)
- PTK2B (protein tyrosine kinase 2 beta)
- PTPRF (protein tyrosine phosphatase receptor type F)
- RPL39L (ribosomal protein L39 like)
- SEPTIN6 (septin 6)
- SMC1A (structural maintenance of chromosomes 1A)
- STK10 (serine/threonine kinase 10)
- TRIM13 (tripartite motif containing 13)
- XRCC4 (X-ray repair cross complementing 4)

Down-regulated or lower (40):
- CUL9 (cullin 9)
- CALM1 (calmodulin 1)
- CDKN2D (cyclin dependent kinase inhibitor 2D)
- GPR137 (G protein-coupled receptor 137)
- SLC5A6 (solute carrier family 5 member 6)
- PGRMC1 (progesterone receptor membrane component 1)
- ANXA11 (annexin A11)
- NPAS2 (neuronal PAS domain protein 2)
- AP3D1 (adaptor related protein complex 3 subunit delta 1)
- XBP1 (X-box binding protein 1)
- MCUR1 (mitochondrial calcium uniporter regulator 1)
- BTN2A2 (butyrophilin subfamily 2 member A2)
- ENO1 (enolase 1)
- BCR (BCR activator of RhoGEF and GTPase)
- ARID5B (AT-rich interaction domain 5B)
- PSMC4 (proteasome 26S subunit, ATPase 4)
- CHRNA3 (cholinergic receptor nicotinic alpha 3 subunit)
- ATP2A3 (ATPase sarcoplasmic/endoplasmic reticulum Ca2+ transporting 3)
- YJU2 (YJU2 splicing factor homolog)
- TSPAN3 (tetraspanin 3)
- GOLPH3 (golgi phosphoprotein 3)
- REX1BD (required for excision 1-B domain containing)
- FGF5 (fibroblast growth factor 5)
- AKT1 (AKT serine/threonine kinase 1)
- SNTB2 (syntrophin beta 2)
- DPYD (dihydropyrimidine dehydrogenase)
- CCDC25 (coiled-coil domain containing 25)
- FOS (Fos proto-oncogene, AP-1 transcription factor subunit)
- SEC61A2 (SEC61 translocon subunit alpha 2)
- ME2 (malic enzyme 2)
- RETREG2 (reticulophagy regulator family member 2)
- CFLAR (CASP8 and FADD like apoptosis regulator)
- TSKU (tsukushi, small leucine rich proteoglycan)
- CDC42 (cell division cycle 42)
- LDB3 (LIM domain binding 3)
- EIF4E2 (eukaryotic translation initiation factor 4E family member 2)
- ADH1B (alcohol dehydrogenase 1B (class I), beta polypeptide)
- LHCGR (luteinizing hormone/choriogonadotropin receptor)
- RGS2 (regulator of G protein signaling 2)
- TPI1 (triosephosphate isomerase 1)

Gene set: CPC006 HA1E 24H-cay10594-20.0
